Genes Up-Regulated In dSPNs Of R6/2 Vs WT PMID32681824
Mus musculus, Enrichr library HDSigDB Mouse 2021

Study: PMID:32681824
Set type: gene signatures collected for Huntington's disease research
Resource: https://www.hdinhd.org/

Genes (305):
Dmd, Parp8, Cul5, Pou6f2, Eml6, Taf15, Ccdc85a, Nf1, Lsamp, Mapk10, Scaper, Mark3, Gnaq, Ranbp17, Ubb, Arhgap21, Magi2, Mlip, Dnm1, Fam135b, Depdc5, Sema6d, Acyp2, Ccnl2, Map2,
Meis1, Prrc2c, Gpatch8, Nyap2, Robo1, L3mbtl3, Chuk, Unc5c, Htr2c, Magi3, Cacna2d1, Dnajc6, R3hdm2, Cdk14, Smg6, Slit2, Ppp6r3, Smchd1, Slc24a3, Ccser1, Fgd4, Cfap54, Tnrc6b, Dlgap1, Eif4g3,
Pde4d, Itch, Ttr, Mnat1, Hspa8, Gapvd1, Erc1, Erbb4, Scn9a, Qtman, Gpc6, Aig1, Sgcz, Lrfn5, Ogt, Inpp4b, Ptpn9, Setbp1, Bcl11a, Fmn2, Ppp2r3a, Nr6a1, Mid1, Npas3, Psme4,
Hdac8, Stk3, St3gal3, Luzp1, Pclo, Slc8a1, Gigyf2, Irf2, Ywhae, Kansl1, Cpeb3, Exoc4, Mbd5, Lgi1, Lin7a, Rit2, Ttc28, Atad2b, Frmd4a, Ncor1, Prkdc, Trip12, Lrch3, Ankrd12, Kif1b,
mt-Co3, Khdrbs2, Rtl4, Tcp11l1, Apc, Elp4, Ext1, Pip5k1b, Atxn10, Ptprg, Tmem178b, Aff2, Sema3e, Lin28b, Rsrc1, Rtn3, Ralgapa1, Unc13b, Lhfpl3, Kif21a, Cnot2, Rab28, Dennd1b, Atxn7, Olfm3,
Ccdc88a, Sos2, Snrnp48, Mast2, Lims1, Rnf217, Efna5, Pdss2, Epha6, Arid5b, Ablim1, Klhdc10, Hipk2, Edil3, Cacng7, Nalcn, Camk2d, Pcdh7, Nexmif, Zfhx3, Pcdh9, Ppm1h, Col25a1, Gbf1, Ube3a,
Ppp2r5e, Cmss1, Srgap2, Uty, Greb1l, Cdh12, Cracd, Hcn1, Foxn3, Guf1, Vps54, Fign, Btaf1, Klhl1, Cep164, Prkg1, Nr3c2, Syn1, Wdfy3, Rgs6, Zbtb20, Arhgap26, Gpm6a, Atp6v0a1, Rock1,
Epb41l4b, Kcnj3, Fbxl17, Bicd1, Ehbp1, Dlc1, Ep300, Cog5, Fgf12, Adamts6, Ank2, Eda, Vsnl1, Sgcd, Itgav, Klf12, Gabrb1, Cdh10, Epha5, Nrg3, Chd9, Dync1i1, Ano4, Crebbp, Dpyd,
Dmxl1, Senp6, Cspp1, Adarb2, Osbpl6, Tra2a, Pdzrn4, Mpdz, Rab3c, Pcdh11x, Sobp, Sfmbt2, Prr16, Polr2a, Dscam, Tnr, Ppm1l, Dok6, Txlng, Senp7, Agbl4, Snap25, Ppfia2, Zmym4, Cdh18,
Bbx, Pbx1, Pafah1b1, Ebf1, Arih1, Exoc6b, Dnajc1, Mcu, Pcdh10, Brinp3, Gnas, Nipbl, Strn3, Rufy3, Gap43, Baz2b, Xkr4, Slc44a5, Dpp6, Nfyc, Ptprz1, Tenm3, Usp34, Tenm1, Pan3,
Trpc7, Zfhx4, Kmt5b, Nav3, Ralyl, Stmn2, Grip1, Tmem117, Lrfn2, Mgat4c, Tcf4, Clasp2, Wwox, Cdc42bpa, Pde1a, Ctif, Frmd5, Stxbp6, Mast4, Ptchd4, Cntn6, Hspa5, Msi2, Fstl5, Ssh2,
Dennd1a, Stxbp5l, Csmd2, Lpp, Btbd9, Dlg1, Rnf121, Nrxn1, Phip, Tox, Kcnq1, Nsun7, Enah, Usp29, Bcas3, Prickle2, Kcnh7, Pid1, Fam193a, St7, Arb2a, Fmnl2, Pam, Magi1, Gmds,
Zwint, Snrnp70, Pcdh19, Sgip1, Nhs
